Dihydroartemisinin_A-172
Homo sapiens, Harmonizome dataset Tahoe Therapeutics Tahoe 100M Perturbation Atlas

Dihydroartemisinin perturbation in A-172 cell line (Tahoe Therapeutics)

Set type: drug perturbation
Association: gene-drug perturbation associations by differential expression of gene following drug perturbation
Measurement: gene expression by RNA-seq

Increased expression (100):
SPARC, GAPDH, VIM, SERPINE1, MT2A, LDHA, CD44, HSP90AB1, NDRG1, FLNB, SEPTIN9, UBC, MYADM, ACTR2, ERRFI1, PHLDA1, TPM3, NCOR2, COL1A2, MARCKS, CENPF, IGFBP3, ACBD3, FBN1, COPA,
CALR, PLOD2, AGPAT5, NUCKS1, MSN, ANXA2, MBNL2, BNIP3L, PCM1, YWHAQ, P4HA1, TGFB1, TIMP2, AXL, TXNIP, MYH9, PKM, TOP2A, P4HB, PDIA6, ANKRD36, ZNF207, STC1, PCBP2, RNMT,
C1D, MT1X, FTL, APP, PICALM, CHD1L, OPTN, SIPA1L3, FNDC3B, NT5E, HSP90AA1, MLXIP, SLC39A14, MINDY2, MYO9B, EIF1, ITPRID2, APLP2, RNF168, CKAP4, AKAP9, CLIP2, CDK19, MYO9A, BSG,
MCL1, CDCA2, IGFN1, MKI67, NAP1L4, ADAM9, DSTN, UGCG, SMAD3, SMC4, PSMA7, NOTCH2, PFKP, PDIA3, DOCK5, EZR, UBAP1, XPO1, SLC9D1, PHC3, SUCO, KIF13A, CTSB, PPFIBP1, HNRNPDL

Decreased expression (100):
ADAMTS6, HSPA5, LOX, ZC3HAV1, IFIT2, KCNQ5, FN1, AHNAK, COL8A1, RSAD2, SAMD9, SEMA5A, IFIT3, RBMS3, RIGI, ABI3BP, CDH13, ZBTB20, SOD2, THBS2, AUTS2, FGF13, SH3KBP1, FRMD5, RPS6KC1,
CACNA2D3, IFIH1, COL5A1, MAP4K4, GPC6, FNDC3A, JAZF1, SYT1, FRMD4A, WARS1, NAV2, SLFN5, IFI16, MX2, ARL15, VEGFC, OASL, TDRD7, SP100, DST, STAT1, SERPINE2, EXT1, PARP14, IMMP2L,
PARD3, PDE4D, LRRC49, MEIS2, DIP2C, GARS1, FBXL7, AHNAK2, SAMD9L, TNKS, ARHGAP26, DDX60, TMSB10, RASAL2, ANKRD10, TNS3, IL7R, CANX, NIBAN1, SCD, TPST1, ANKIB1, SRPK2, KDM3A, TENM3,
SH3RF1, BRIP1, TMSB4X, ITGA2, AKT3, SOX11, ARHGEF2, JAK2, SDK1, PDE1C, TCF12, EHBP1, ZNFX1, LARP4B, RRBP1, SCLT1, PLSCR1, B4GALT5, FSTL1, SPAG9, NFE2L2, SLC39A11, XRN1, RPS6KA2, GRB10
